BRD-K06830450
Homo sapiens, Harmonizome dataset LINCS L1000 CMAP Chemical Perturbation Consensus Signatures

Set type: small molecule perturbation
Association: gene-small molecule associations by differential expression of gene following small molecule perturbation
Measurement: gene expression by L1000 assay

Increased expression (387):
STIMATE COG4 FCHO1 BID SERTAD3 TBXA2R FZD5 EI24 TTTY15 REEP5 RPS24 IDE RPL9 CNOT4 RPS29 STARD8 PECR ATG7 SEC14L5 INHBC TNFSF9 BSPRY TNFRSF13B MN1 PLS1
KPLCE TRIM16 MST1R MT4 ELANE CRTC1 FAAH CFHR2 SYNGR1 APLP1 RPL27 UTY AOC4P RFPL1S CYP4F2 SLC7A2 SLC8A2 USP9Y ODAD2 PMAIP1 EPB41L1 INA FERMT1 PTMA C5
RAPGEFL1 FRMD1 ADGRA3 DLGAP2 ARG1 MCUB CFL1 BTBD8 DBT SMAD3 ATOSB SCCPDH RPL39 CTF1 ARHGAP33 RPL31 BDH1 ARHGEF10L RPS18 RPS23 G6PC1 ACOX3 SCTR POU5F1B CA11
HAL SEC61A2 MAP2K5 WASF1 TCL1B SLC30A3 UNC93B1 CRP RPS14 VIPR1 APCS EIF1AY DDO HDAC9 INPP5A FGL1 BST1 BAAT RPL23A CYB561 RNF39 VSIG10 TBC1D9B PRTN3 HTR1E
POU5F1P3 RPLP1 TNS3 TTPA TUBA4A ZXDB PLCB2 GABRD CPT2 PDE1C RPL7A CEACAM21 OR52A1 TRIM48 MLH1 LAS1L CCKAR CYP2C18 CYP2C9 AMFR ZNF276 TBL1Y SFT2D2 RPS8 KDM5D
RPL32 RPL41 GABRA5 RPL30 ETFA RPL24 TMEM47 RPA4 CLCC1 RPL6 RPS15A ST20 UGT2B4 GIT1 TSHZ2 OGFR STX1A DDN PDE4C PLAGL1 SGSM3 PPFIA2 STYK1 CAMK2A CNTN2
RPS27 BMPR2 HPSE KIF5A DNM3 SERPINA7 OPRK1 EFR3B FAT4 AKR1C4 HPX CYP4B1 RPS27A PABPC1 HDC PADI3 WHRN TMEM209 ZPR1 INTS8 PRPF4 GRM3 CSRNP3 CACNB2 LAMA3
HTR2A LDB1 ANGPTL3 CDK10 BLK DDAH1 BCL11A C9 ANKRD40 F13B RNF185 ZNF556 PPP1R13L PPFIBP2 RPS21 PRDM2 KRTAP5-8 MEGF6 TNFSF15 RAF1 DYNC1I1 HFE UNC13A SCARA3 CLEC11A
DDX3Y F9 MPPED1 RIDA ANO2 RPL15 RPS7 PILRB NIPAL2 NCF2 MAML3 EPHX1 CYB5R2 AADAC MYRF PRLR SLCO1A2 VAV3 FGF21 RBM47 CFLAR SLC17A7 KCND3 ALDH3B1 AGO4
PGGT1B CFH SERPINA10 SEC24C FKBP6 HAO1 TCFL5 MYT1L RPL27A RPS15 GPR88 RTCA SKIL TRH MOCOS DEPDC1B RPL37 COX7C PRAMEF10 IP6K1 ADCK2 NTSR1 PJA1 IGSF9B NLGN4Y
EEF1B2 PPP6R1 ANXA9 KCNA4 RPS26 CACNG3 ENC1 PROC KARS1 SLC25A40 PDCD6IP NRG1 FKBP15 OCA2 DENND2D MPL GRIK5 THRB BLNK TBC1D1 FARP2 PDE2A UPK3B PRDX1 TMEM268
RCOR1 AZU1 GBX1 NQO1 HUS1 ITIH1 KLKB1 AAK1 KLF8 SEMA4A NEUROD6 SLC15A2 TMEM63A TNFAIP2 PLPPR4 GGA2 CYP4F3 HLX TUT4 TCN1 USP53 CLDN1 MCC ITCH TPPP
KSR1 ATP12A CD34 FPR2 OASL CEACAM6 PIH1D1 QRSL1 USB1 DCAF17 BPI LCE2B MAT1A DCX WNT10B TPT1 FOSL2 SHB FTO LIMD1 HOOK1 CES1 LILRA2 AKAP8L SAMD14
COL21A1 PGAP4 NPEPL1 MYD88 IL17RA JUN ABCB11 SPIN1 IDS TAOK1 TAS2R16 DHX38 INE1 HK3 CDC40 MMP24 APOH PGRMC1 KCNJ4 MEF2D VIPR2 ACAT2 DHRS3 BCR TM4SF4
BNIP2 P2RY2 FIG4 BTRC PPFIA3 ACADSB DIO2 ZNF480 CDHR1 MAEA PABPC3 NOP10 SAA4 FRY SNX24 DLG3 INSRR PLIN3 NUP93 BEGAIN ME3 PITPNB SDK2 HSD11B1 TRPC4AP
RAB17 YIF1B CXCR1 LY6G6C PCDHA9 PIPOX PSD ANOS1 SPTBN4 STYXL1 KRT32 CNNM4

Decreased expression (231):
DEXI TRIB2 FYN PLEKHA4 ATXN2L LEF1 CITED1 TBL2 HDAC4 CD7 POMT1 TMEM80 GDF11 CDH7 AEBP1 SINHCAF MED1 BCL9 FCF1 AMHR2 MICALL2 PDHX ADAM9 COL6A3 FAM90A1
CCDC59 JMJD4 CADM4 MLANA PIGB CLUHP3 THBS4 HAS2 PIK3C2A RGR LFNG RO60 SNRNP27 LPAR6 PNMA1 XPOT DESI1 BMP7 EPS8L1 KCNJ12 ST8SIA1 LHFPL2 PHLDA1 KLHL11 PRR14
NR2F2 SPHK2 NUP160 ELP4 TREH BBS10 HOXD9 SRI DXO REV3L COQ7 SPARC SRPX LANCL2 C5orf15 GPR4 PROS1 ALMS1 COL6A2 KRI1 OR51E2 HLA-DRB6 IFT140 PYCR1 CDC14A
CCDC91 DUSP4 ABTB2 DCAF4 SOX10 EIF2D HOXB8 NEK1 EXO5 HTRA2 PEX5 ECI2 RBM8A SLC6A8 OPA1 CCR6 PTPRG CHD1 HEPH ABHD2 APIP TCP10L3 TUB CTRC NPEPPS
RASL12 AMD1 CAPRIN2 ACHE ACADVL H2AC25 DPM3 PIK3R3 OAT SPARCL1 MMP1 CAND1 DNAJC1 RAP2C AQP3 CD40LG EPS8 AGL GUCY1B2 ZNF205-AS1 SFRP5 SDR39U1 GIMAP6 PRSS50 SLC13A4
SENP5 PITPNA GRSF1 ARHGAP19 LGALS13 PAX5 CALCA PHF14 GPR68 CASK PLCG1 RAG2 IGFBP5 MRPS14 PAX3 SHOX2 CASC3 PACC1 PRDX2 NRN1 UQCRC2 SUPT3H NDUFAF3 MXRA8 HOXC6
VWF LIMA1 LAMA4 PFKM ANK2 PRPSAP2 ZNF174 DUSP21 ISG15 IRX4 MAL GATAD2A USP20 DHRS11 EYA4 FOXO1 SNX1 SNX19 ST8SIA3 RERGL RRP15 YIF1A EFEMP2 CATSPERG TPR
LSM14A DEDD IGF2BP2 GSC2 CDK7 MMP3 SOCS2 PPP1R26 PSMB8 GPATCH2 PPP4R3B RHOBTB3 DEGS1 TRAF6 CTNS RNF216 TIAM1 TRPM8 SLC25A11 SCAF4 RPS28 PITPNC1 ICOS IQCE CDK19
MIPEP CNTFR PRKAB1 SAC3D1 MAP4K1 PTPRM ADSL IL27RA MGP SPA17 SYCP2 RYR3 NOTCH4 GATA3 TENM1 TM7SF3 TMEM87A CRYBA2 LEPROT RNFT2 ANGPTL2 CREB1 ETAA1 FSTL1 ZNF140
MAGEC3 WRAP73 RUFY3 PAK2 ZAP70 LHPP
